# TBCEL

Organism: Homo sapiens
Source: CM4AI KOLF21J CRISPRi Gene Perturbation Atlas, Harmonizome

Up-regulated genes (309):
A3GALT2, AANAT, ABHD15, ACER1, ACER2, ACSBG2, ADGRF5, ADRA2A, AGTR1, AJM1, AKAP11, AKAP6, ALAS2, ALOX15, ALOXE3, ALX4, AMZ1, ANO2, APOBEC3G, APOBEC4, APOD, APOL1, ARHGAP4, ARHGDIG, ARHGEF19,
ASIC3, ASTL, ATAD5, ATG4C, ATP10B, B4GALNT1, BAIAP3, BHLHE40, BMP8A, BSND, C1orf162, C1orf87, C20orf204, C2orf80, CALHM2, CALHM5, CAMKV, CCDC184, CCDC38, CCDC83, CD177, CD19, CD226, CD53, CDC42EP1,
CDSN, CEMP1, CEP68, CFAP100, CFAP221, CFAP276, CGA, CH25H, CHRNB2, CIB4, CIITA, CLCNKB, CLEC4C, CLRN1, COA3, COL6A6, COX6A2, CRYBA4, CTAG2, CTRB1, CYP2A6, CYP2C19, CYS1, DCT, DIPK1C,
DLX2, DMTN, DNAH2, DNAJB6, DNAJC28, DNAJC30, EBF3, ECM1, EDN3, EDNRA, EFS, ENTPD3, ENTPD8, ERICH6, EXD1, EYA4, F7, FAM167A, FAM86B2, FAM90A12, FBXL8, FGD3, FLI1, FOXJ1, FOXR1,
FYCO1, GABARAP, GAD1, GALNTL5, GARIN1A, GARIN2, GATAD1, GCM1, GJA3, GJC2, GNG8, GPAT3, GPR150, GPR26, GPRASP3, GPT, GRXCR2, GSG1L2, H2BC13, H2BC3, H4C1, HAS1, HCFC1R1, HCST, HEPACAM,
HLA-DOB, HNF1B, HPS6, HSPA1L, HTR6, IBSP, IFIT1B, IHO1, INHA, INSL3, IRX5, ITGAL, JPH3, KCNE1, KCNJ8, KCTD4, KIF19, KLHL8, KLK4, KPNA6, LAMB3, LAMB4, LAT, LILRA6, LRIT3,
LY6L, LYG2, LYZL6, MAGEE1, MAOA, MAP1LC3C, MAP3K1, MAST1, MECR, MEOX2, MIEN1, MORN5, MT1G, MT1M, MTHFR, MTTP, MUC3A, MUCL3, MYBPHL, MYH3, MYL5, MYO1A, NCCRP1, NECAB2, NECAB3,
NFATC1, NHLRC1, NME1, NME5, NPFFR1, NPIPA8, NT5C1B, NTRK1, NUTM2B, OAS3, OOSP4B, OR52E8, OR9Q1, OSBPL3, OVCH2, OVOL3, P2RY2, PADI2, PANX2, PARP10, PAX7, PCDHA3, PCDHB6, PCDHGA8, PDE6A,
PGBD4, PGR, PHYH, PIWIL2, PKP1, PLA2G2C, PLPP4, POLR2J2, POPDC2, POU3F2, PPIL1, PRDM7, PROC, PRRT4, PSAPL1, PTF1A, PTGER2, PTH2, PTPRN2, PTPRQ, PXT1, PYM1, RAD21L1, RASGRP3, RBL2,
RFPL3, RGPD3, RNF224, RNF227, RPEL1, RPUSD4, RRAD, SCARF1, SCART1, SCRG1, SDC2, SHISA8, SIGLEC7, SLC22A7, SLC22A9, SLC25A4, SLC2A2, SLC32A1, SLC38A10, SLC39A6, SLC45A2, SLC47A2, SLC6A17, SLITRK1, SMIM36,
SNAI2, SNX12, SNX31, SOX7, SPAG6, SPATA9, SPESP1, SPI1, SPINT4, SPMIP9, SPNS2, SPOCK3, SPX, SQOR, STAT4, STING1, SULT2B1, SUSD2, SYNDIG1L, SYNPO2L, TACR2, TDO2, TEX48, TEX53, TG,
THEM5, TIMD4, TMEM100, TMEM132E, TMEM200A, TMEM47, TNS1, TOMM40L, TP53INP2, TPPP, TREH, TRPC7, UGT8, UNC13C, UPK3B, URB1, VMO1, VSTM1, VSTM5, VSX1, WDR38, WHAMM, YTHDF1, ZAR1L, ZC3H3,
ZMAT5, ZNF317, ZNF593OS, ZNF66, ZNF730, ZNF804A, ZNF853, ZSCAN22, ZSWIM7
